Organism: Homo sapiens
Source: Harmonizome dataset CMAP Signatures of Differentially Expressed Genes for Small Molecules
Set type: small molecule perturbation
Association: gene-small molecule associations by differential expression of gene following small molecule perturbation
Measurement: gene expression by microarray

Increased expression (98):
- ABLIM1 (actin binding LIM protein 1)
- ACTA2 (actin alpha 2, smooth muscle)
- AKAP7 (A-kinase anchoring protein 7)
- ALDH1L1 (aldehyde dehydrogenase 1 family member L1)
- ALS2CL (ALS2 C-terminal like)
- APAF1 (apoptotic peptidase activating factor 1)
- APP (amyloid beta precursor protein)
- AQP1 (aquaporin 1 (Colton blood group))
- ARHGAP35 (Rho GTPase activating protein 35)
- ATF7 (activating transcription factor 7)
- ATP9B (ATPase phospholipid transporting 9B)
- AURKA (aurora kinase A)
- BTN3A1 (butyrophilin subfamily 3 member A1)
- CACNA1I (calcium voltage-gated channel subunit alpha1 I)
- CALML3 (calmodulin like 3)
- CAMK4 (calcium/calmodulin dependent protein kinase IV)
- CAMKK2 (calcium/calmodulin dependent protein kinase kinase 2)
- CASZ1 (castor zinc finger 1)
- CCNK (cyclin K)
- CD93 (CD93 molecule)
- CHRM3 (cholinergic receptor muscarinic 3)
- CLCN7 (Cl-/H+ antiporter 7)
- COL19A1 (collagen type XIX alpha 1 chain)
- COL6A1 (collagen type VI alpha 1 chain)
- COPG2IT1 (COPG2 imprinted transcript 1)
- CROT (carnitine O-octanoyltransferase)
- DHRS7 (dehydrogenase/reductase 7)
- DOCK6 (dedicator of cytokinesis 6)
- DSCAM (DS cell adhesion molecule)
- EFNA4 (ephrin A4)
- ERAP1 (endoplasmic reticulum aminopeptidase 1)
- F5 (coagulation factor V)
- FBXW10B (F-box and WD repeat domain containing 10B)
- FER1L4 (fer-1 like family member 4 (pseudogene))
- FOXG1 (forkhead box G1)
- FTCD (formimidoyltransferase cyclodeaminase)
- GALC (galactosylceramidase)
- GFOD2 (Gfo/Idh/MocA-like oxidoreductase domain containing 2)
- GFUS (GDP-L-fucose synthase)
- HSD11B1 (hydroxysteroid 11-beta dehydrogenase 1)
- IGHG1 (immunoglobulin heavy constant gamma 1 (G1m marker))
- IL6ST (interleukin 6 cytokine family signal transducer)
- IRX4 (iroquois homeobox 4)
- ITPK1 (inositol-tetrakisphosphate 1-kinase)
- KCTD2 (potassium channel tetramerization domain containing 2)
- KIF13A (kinesin family member 13A)
- KLHL36 (kelch like family member 36)
- KPLCE (KPRP N-terminal and LCE C-terminal like protein)
- LAMP1 (lysosome associated membrane protein 1)
- LCN2 (lipocalin 2)
- LHB (luteinizing hormone subunit beta)
- LILRA2 (leukocyte immunoglobulin like receptor A2)
- MAP4 (microtubule associated protein 4)
- MBOAT2 (membrane bound glycerophospholipid O-acyltransferase 2)
- MUC8 (mucin 8)
- NCAM1 (neural cell adhesion molecule 1)
- NCLN (nicalin)
- NDUFA2 (NADH:ubiquinone oxidoreductase subunit A2)
- NEK11 (NIMA related kinase 11)
- NEURL1 (neuralized E3 ubiquitin protein ligase 1)
- NFKBIB (NFKB inhibitor beta)
- NQO1 (NAD(P)H quinone dehydrogenase 1)
- NR2E3 (nuclear receptor subfamily 2 group E member 3)
- OR1D2 (olfactory receptor family 1 subfamily D member 2)
- OR7E24 (olfactory receptor family 7 subfamily E member 24)
- PAPPA (pappalysin 1)
- PARVB (parvin beta)
- PATZ1 (POZ/BTB and AT hook containing zinc finger 1)
- PCDH12 (protocadherin 12)
- PI4K2A (phosphatidylinositol 4-kinase type 2 alpha)
- PKD1L1-AS1 (PKD1L1 antisense RNA 1)
- PLCD1 (phospholipase C delta 1)
- PLSCR3 (phospholipid scramblase 3)
- PNLIPRP1 (pancreatic lipase related protein 1)
- POLR2L (RNA polymerase II, I and III subunit L)
- PPARD (peroxisome proliferator activated receptor delta)
- PRKAR2A (protein kinase cAMP-dependent type II regulatory subunit alpha)
- PRKCQ (protein kinase C theta)
- PYCR3 (pyrroline-5-carboxylate reductase 3)
- RECQL5 (RecQ like helicase 5)
- RUSC2 (RUN and SH3 domain containing 2)
- S1PR4 (sphingosine-1-phosphate receptor 4)
- SEC14L5 (SEC14 like lipid binding 5)
- SEMA4G (semaphorin 4G)
- SLC17A7 (solute carrier family 17 member 7)
- SLC1A7 (solute carrier family 1 member 7)
- SLC66A1 (solute carrier family 66 member 1)
- SLCO2B1 (solute carrier organic anion transporter family member 2B1)
- SORBS3 (sorbin and SH3 domain containing 3)
- SPAG8 (sperm associated antigen 8)
- SPTBN1 (spectrin beta, non-erythrocytic 1)
- ST7L (suppression of tumorigenicity 7 like)
- TMPRSS6 (transmembrane serine protease 6)
- TRGV5 (T cell receptor gamma variable 5)
- UBE2I (ubiquitin conjugating enzyme E2 I)
- WFDC8 (WAP four-disulfide core domain 8)
- XYLB (xylulokinase)
- ZNF747 (zinc finger protein 747)

Decreased expression (99):
- FDXR (ferredoxin reductase)
- PIM1 (Pim-1 proto-oncogene, serine/threonine kinase)
- MAPK3 (mitogen-activated protein kinase 3)
- DOC2A (double C2 domain alpha)
- CENPT (centromere protein T)
- C6orf47 (chromosome 6 open reading frame 47)
- CEL (carboxyl ester lipase)
- AMIGO2 (adhesion molecule with Ig like domain 2)
- PRSS53 (serine protease 53)
- MRNIP (MRN complex interacting protein)
- POLL (DNA polymerase lambda)
- CCDC85C (coiled-coil domain containing 85C)
- RASAL1 (RAS protein activator like 1)
- CLN6 (CLN6 transmembrane ER protein)
- RRAS (RAS related)
- FMOD (fibromodulin)
- CNTN1 (contactin 1)
- ZW10 (zw10 kinetochore protein)
- ACOX2 (acyl-CoA oxidase 2)
- RPA4 (replication protein A4)
- ALDH1B1 (aldehyde dehydrogenase 1 family member B1)
- TCTN1 (tectonic family member 1)
- C1orf56 (chromosome 1 open reading frame 56)
- IGF2BP2 (insulin like growth factor 2 mRNA binding protein 2)
- TNFRSF14 (TNF receptor superfamily member 14)
- ITPKB (inositol-trisphosphate 3-kinase B)
- XRCC3 (X-ray repair cross complementing 3)
- GSTA3 (glutathione S-transferase alpha 3)
- RAB33A (RAB33A, member RAS oncogene family)
- PMP22 (peripheral myelin protein 22)
- AXIN1 (axin 1)
- GSTT1 (glutathione S-transferase theta 1)
- SULT1B1 (sulfotransferase family 1B member 1)
- DDN (dendrin)
- TNFSF9 (TNF superfamily member 9)
- R3HCC1L (R3H domain and coiled-coil containing 1 like)
- ELMO3 (engulfment and cell motility 3)
- GATA6 (GATA binding protein 6)
- PARP12 (poly(ADP-ribose) polymerase family member 12)
- GABRB2 (gamma-aminobutyric acid type A receptor subunit beta2)
- PDLIM2 (PDZ and LIM domain 2)
- NECAB3 (N-terminal EF-hand calcium binding protein 3)
- ZNF185 (zinc finger protein 185 with LIM domain)
- PPFIA4 (PPFI scaffold protein A4)
- AP5S1 (adaptor related protein complex 5 subunit sigma 1)
- SV2A (synaptic vesicle glycoprotein 2A)
- KRT8P12 (keratin 8 pseudogene 12)
- SLC25A23 (solute carrier family 25 member 23)
- XAB2 (XPA binding protein 2)
- GRIP2 (glutamate receptor interacting protein 2)
- LTC4S (leukotriene C4 synthase)
- CDH10 (cadherin 10)
- RAB3IL1 (RAB3A interacting protein like 1)
- AOPEP (aminopeptidase O (putative))
- OASL (2'-5'-oligoadenylate synthetase like)
- HOXA5 (homeobox A5)
- IFIT2 (interferon induced protein with tetratricopeptide repeats 2)
- HNRNPA3P1 (heterogeneous nuclear ribonucleoprotein A3 pseudogene 1)
- PARG (poly(ADP-ribose) glycohydrolase)
- GABRR2 (gamma-aminobutyric acid type A receptor subunit rho2)
- LIME1 (Lck interacting transmembrane adaptor 1)
- PGGT1B (protein geranylgeranyltransferase type I subunit beta)
- OVGP1 (oviductal glycoprotein 1)
- UPB1 (beta-ureidopropionase 1)
- RNF2 (ring finger protein 2)
- UNC119 (unc-119 lipid binding chaperone)
- ZNF749 (zinc finger protein 749)
- GTF2A1 (general transcription factor IIA subunit 1)
- IFIT1 (interferon induced protein with tetratricopeptide repeats 1)
- CAND2 (cullin associated and neddylation dissociated 2 (putative))
- APOL6 (apolipoprotein L6)
- THEM6 (thioesterase superfamily member 6)
- PRAMEF11 (PRAME family member 11)
- LOC100287590
- PECR (peroxisomal trans-2-enoyl-CoA reductase)
- MEFV (MEFV innate immunity regulator, pyrin)
- LRRK1 (leucine rich repeat kinase 1)
- SLC2A8 (solute carrier family 2 member 8)
- IGLL3P (immunoglobulin lambda like polypeptide 3, pseudogene)
- MACF1 (microtubule actin crosslinking factor 1)
- FBRS (fibrosin)
- PAFAH1B2 (platelet activating factor acetylhydrolase 1b catalytic subunit 2)
- ITGAX (integrin subunit alpha X)
- ZNF444 (zinc finger protein 444)
- MYO1E (myosin IE)
- TET3 (tet methylcytosine dioxygenase 3)
- SLITRK5 (SLIT and NTRK like family member 5)
- MYL5 (myosin light chain 5)
- IL22 (interleukin 22)
- TICAM1 (TIR domain containing adaptor molecule 1)
- GSR (glutathione-disulfide reductase)
- GTF3C5 (general transcription factor IIIC subunit 5)
- MINDY3 (MINDY lysine 48 deubiquitinase 3)
- APBB1IP (amyloid beta precursor protein binding family B member 1 interacting protein)
- EXOSC1 (exosome component 1)
- C5 (complement C5)
- CAMKMT (calmodulin-lysine N-methyltransferase)
- H1-6 (H1.6 linker histone, cluster member)
- CLCN2 (chloride voltage-gated channel 2)

Set: Prestwick-642-2160
